Gene set: 14d HPL
Species: Rattus norvegicus
Database: Enrichr library TG GATES 2020
Set type: genes differentially expressed in rat or human cells and tissues after a compound
Resource: https://toxico.nibiohn.go.jp/english/

Genes (126):
- Aacs (acetoacetyl-CoA synthetase)
- Acat2 (acetyl-CoA acetyltransferase 2)
- Acox2 (acyl-CoA oxidase 2)
- Acsl5 (acyl-CoA synthetase long-chain family member 5)
- Acss2 (acyl-CoA synthetase short-chain family member 2)
- Agxt2 (alanine-glyoxylate aminotransferase 2)
- Akr1b7 (aldo-keto reductase family 1, member B7)
- Akr1d1 (aldo-keto reductase family 1, member D1)
- Aldh1a1 (aldehyde dehydrogenase 1 family, member A1)
- AMD2
- Aopep (aminopeptidase O)
- Arpc4 (actin related protein 2/3 complex, subunit 4)
- Awat1 (acyl-CoA wax alcohol acyltransferase 1)
- Bdh2 (3-hydroxybutyrate dehydrogenase 2)
- Ca2 (carbonic anhydrase 2)
- Ca3 (carbonic anhydrase 3)
- Cacna1f (calcium voltage-gated channel subunit alpha1 F)
- Camk2n1 (calcium/calmodulin-dependent protein kinase II inhibitor 1)
- Cav2 (caveolin 2)
- Cdh17 (cadherin 17)
- Chd1l (chromodomain helicase DNA binding protein 1-like)
- Chordc1 (cysteine and histidine rich domain containing 1)
- Col1a2 (collagen type I alpha 2 chain)
- Csad (cysteine sulfinic acid decarboxylase)
- Cxcl11 (C-X-C motif chemokine ligand 11)
- Cxcl12 (C-X-C motif chemokine ligand 12)
- Cyp1a2 (cytochrome P450, family 1, subfamily a, polypeptide 2)
- Cyp2a1 (cytochrome P450, family 2, subfamily a, polypeptide 1)
- Cyp3a18 (cytochrome P450, family 3, subfamily a, polypeptide 18)
- Cyp7a1 (cytochrome P450 family 7 subfamily A member 1)
- Ddhd1 (DDHD domain containing 1)
- Dio1 (iodothyronine deiodinase 1)
- Ebna1bp2 (EBNA1 binding protein 2)
- Echdc1 (ethylmalonyl-CoA decarboxylase 1)
- Ehhadh (enoyl-CoA hydratase and 3-hydroxyacyl CoA dehydrogenase)
- Elovl6 (ELOVL fatty acid elongase 6)
- Ethe1 (ETHE1, persulfide dioxygenase)
- Fabp4 (fatty acid binding protein 4)
- Fbxl17l1 (F-box and leucine-rich repeat protein 17 like 1)
- Fdx2 (ferredoxin 2)
- Filip1 (filamin A interacting protein 1)
- Foxo3 (forkhead box O3)
- Gpam (glycerol-3-phosphate acyltransferase, mitochondrial)
- Gsta3 (glutathione S-transferase alpha 3)
- Hacl1 (2-hydroxyacyl-CoA lyase 1)
- Hao2 (hydroxyacid oxidase 2)
- Hsd17b7 (hydroxysteroid (17-beta) dehydrogenase 7)
- Hsp90ab1-ps23 (heat shock protein 90 alpha family class B member 1, pseudogene 23)
- Id2 (inhibitor of DNA binding 2)
- Ifit1 (interferon-induced protein with tetratricopeptide repeats 1)
- Il33 (interleukin 33)
- Ildr2 (immunoglobulin-like domain containing receptor 2)
- Ip6k2 (inositol hexakisphosphate kinase 2)
- Irf2bp2 (interferon regulatory factor 2 binding protein 2)
- Irx1 (iroquois homeobox 1)
- Klf9 (KLF transcription factor 9)
- Krt6c (keratin 6c)
- Lgals1 (galectin 1)
- LOC100911030
- LOC102548586 (uncharacterized LOC102548586)
- LOC102553917
- Lratd2 (LRAT domain containing 2)
- Lrfn5 (leucine rich repeat and fibronectin type III domain containing 5)
- Ltc4s (leukotriene C4 synthase)
- Mfsd2a (MFSD2 lysolipid transporter A, lysophospholipid)
- Mier2 (MIER family member 2)
- Msh3 (mutS homolog 3)
- Msmo1 (methylsterol monooxygenase 1)
- MUP8
- Mvd (mevalonate diphosphate decarboxylase)
- Nfe2 (nuclear factor, erythroid 2)
- Nox4 (NADPH oxidase 4)
- Obp3 (alpha-2u globulin PGCL4)
- Osbpl11 (oxysterol binding protein-like 11)
- Pdp2 (pyruvate dehydrogenase phosphatase catalytic subunit 2)
- Plaat3 (phospholipase A and acyltransferase 3)
- Plbd1 (phospholipase B domain containing 1)
- Plekhf1 (pleckstrin homology and FYVE domain containing 1)
- Poteml2 (POTE ankyrin domain family member M like 2)
- Ppp2r1b (protein phosphatase 2 scaffold subunit A beta)
- Prlr (prolactin receptor)
- Prodh1 (proline dehydrogenase 1)
- Proser2 (proline and serine rich 2)
- Psmb9 (proteasome 20S subunit beta 9)
- Rin2 (Ras and Rab interactor 2)
- Rtn4 (reticulon 4)
- Sdr42e1 (short chain dehydrogenase/reductase family 42E, member 1)
- Serpina6 (serpin family A member 6)
- Sik2 (salt-inducible kinase 2)
- Slc16a10 (solute carrier family 16 member 10)
- Slc22a30 (solute carrier family 22 member 30)
- Slc22a8 (solute carrier family 22 member 8)
- Slc25a45 (solute carrier family 25, member 45)
- Slc35c2 (solute carrier family 35 member C2)
- Slc4a1 (solute carrier family 4 member 1 (Diego blood group))
- Slc4a4 (solute carrier family 4 member 4)
- Slco1a6 (solute carrier organic anion transporter family, member 1a6)
- Smoc1 (SPARC related modular calcium binding 1)
- Sord (sorbitol dehydrogenase)
- Spin2b (spindlin family member 2B)
- Sqle (squalene epoxidase)
- Srd5a1 (steroid 5 alpha-reductase 1)
- St6galnac4 (ST6 N-acetylgalactosaminide alpha-2,6-sialyltransferase 4)
- Stat1 (signal transducer and activator of transcription 1)
- Sult2a2 (sulfotransferase family 2A, dehydroepiandrosterone (DHEA)-preferring, member 2)
- Sult2a6 (sulfotransferase family 2A, dehydroepiandrosterone (DHEA)-preferring, member 6)
- Tfrc (transferrin receptor)
- Tm7sf2 (transmembrane 7 superfamily member 2)
- Tmed3 (transmembrane p24 trafficking protein 3)
- Tmem144 (transmembrane protein 144)
- Tmem150c (transmembrane protein 150C)
- Tmem252 (transmembrane protein 252)
- Tob2 (transducer of ERBB2, 2)
- Trim24 (tripartite motif-containing 24)
- Trim36 (tripartite motif-containing 36)
- Trmt61a (tRNA methyltransferase 61A)
- Tsc22d3 (TSC22 domain family, member 3)
- Ugt2b1 (UDP glucuronosyltransferase 2 family, polypeptide B1)
- Ugt2b34 (UDP glucuronosyltransferase 2 family, polypeptide B34)
- Ugt2b34l1 (UDP glucuronosyltransferase 2 family, polypeptide B34 like 1)
- Upb1 (beta-ureidopropionase 1)
- Xk (X-linked Kx blood group antigen, Kell and VPS13A binding protein)
- Xpnpep2 (X-prolyl aminopeptidase 2)
- Zdhhc23 (zDHHC palmitoyltransferase 23)
- Zfp207 (zinc finger protein 207)
- Zfp354a (zinc finger protein 354A)
